Organism: Homo sapiens
Source: Harmonizome dataset Tahoe Therapeutics Tahoe 100M Perturbation Atlas
Set type: drug perturbation
Association: gene-drug perturbation associations by differential expression of gene following drug perturbation
Measurement: gene expression by RNA-seq

Increased expression (100):
- HNRNPA2B1 (heterogeneous nuclear ribonucleoprotein A2/B1)
- HSP90AB1 (heat shock protein 90 alpha family class B member 1)
- HYCC1 (hyccin PI4KA lipid kinase complex subunit 1)
- ITGB1 (integrin subunit beta 1)
- OLA1 (Obg like ATPase 1)
- SUPT5H (SPT5 homolog, DSIF elongation factor subunit)
- ZFAND3 (zinc finger AN1-type containing 3)
- HSPA5 (heat shock protein family A (Hsp70) member 5)
- TPM3 (tropomyosin 3)
- ADAM9 (ADAM metallopeptidase domain 9)
- DNAJC5 (DnaJ heat shock protein family (Hsp40) member C5)
- ACSL3 (acyl-CoA synthetase long chain family member 3)
- THBS1 (thrombospondin 1)
- PRKDC (protein kinase, DNA-activated, catalytic subunit)
- ENAH (ENAH actin regulator)
- H1-0 (H1.0 linker histone)
- HNRNPM (heterogeneous nuclear ribonucleoprotein M)
- PRIM2 (DNA primase subunit 2)
- MEMO1 (mediator of cell motility 1)
- HNRNPU (heterogeneous nuclear ribonucleoprotein U)
- STAU1 (staufen double-stranded RNA binding protein 1)
- SRP54 (signal recognition particle 54)
- EPB41L2 (erythrocyte membrane protein band 4.1 like 2)
- ARIH1 (ariadne RBR E3 ubiquitin protein ligase 1)
- POLR2B (RNA polymerase II subunit B)
- XPR1 (xenotropic and polytropic retrovirus receptor 1)
- MYH9 (myosin heavy chain 9)
- USP15 (ubiquitin specific peptidase 15)
- MTF2 (metal response element binding transcription factor 2)
- WDR43 (WD repeat domain 43)
- EIF4G1 (eukaryotic translation initiation factor 4 gamma 1)
- APP (amyloid beta precursor protein)
- FXR1 (FMR1 autosomal homolog 1)
- NUP153 (nucleoporin 153)
- SERINC1 (serine incorporator 1)
- PSMD2 (proteasome 26S subunit ubiquitin receptor, non-ATPase 2)
- PLEKHB2 (pleckstrin homology domain containing B2)
- FUS (FUS DNA/RNA binding protein)
- GLS2 (glutaminase 2)
- GRB2 (growth factor receptor bound protein 2)
- KIDINS220 (kinase D interacting substrate 220)
- PTPN1 (protein tyrosine phosphatase non-receptor type 1)
- CRY1 (cryptochrome circadian regulator 1)
- MRTFA (myocardin related transcription factor A)
- NCKAP1 (NCK associated protein 1)
- ORC4 (origin recognition complex subunit 4)
- LRRFIP2 (LRR binding FLII interacting protein 2)
- UBQLN1 (ubiquilin 1)
- KAT6A (lysine acetyltransferase 6A)
- TPX2 (TPX2 microtubule nucleation factor)
- IFRD1 (interferon related developmental regulator 1)
- ECT2 (epithelial cell transforming 2)
- PTGES2 (prostaglandin E synthase 2)
- CDC50A (cell division cycle 50 P4-ATPase accessory subunit A)
- TMSB4X (thymosin beta 4 X-linked)
- ELOVL5 (ELOVL fatty acid elongase 5)
- TAF1D (TATA-box binding protein associated factor, RNA polymerase I subunit D)
- USP33 (ubiquitin specific peptidase 33)
- APLP2 (amyloid beta precursor like protein 2)
- SSB (small RNA binding exonuclease protection factor La)
- TYW1B (tRNA-yW synthesizing protein 1 homolog B)
- FGFR1OP2 (FGFR1 oncogene partner 2)
- RALY (RALY heterogeneous nuclear ribonucleoprotein)
- SPAG9 (sperm associated antigen 9)
- PGAP1 (post-GPI attachment to proteins inositol deacylase 1)
- MNAT1 (MNAT1 component of CDK activating kinase)
- OSBPL9 (oxysterol binding protein like 9)
- ATAD2 (ATPase family AAA domain containing 2)
- PPM1B (protein phosphatase, Mg2+/Mn2+ dependent 1B)
- APBB2 (amyloid beta precursor protein binding family B member 2)
- GXYLT1 (glucoside xylosyltransferase 1)
- KDM1A (lysine demethylase 1A)
- UBR4 (ubiquitin protein ligase E3 component n-recognin 4)
- USP9X (ubiquitin specific peptidase 9 X-linked)
- EZH2 (enhancer of zeste 2 polycomb repressive complex 2 subunit)
- HMGB2 (high mobility group box 2)
- ANXA5 (annexin A5)
- IQGAP1 (IQ motif containing GTPase activating protein 1)
- ARHGAP12 (Rho GTPase activating protein 12)
- MRPS30 (mitochondrial ribosomal protein S30)
- HDAC2 (histone deacetylase 2)
- MYO10 (myosin X)
- RACGAP1 (Rac GTPase activating protein 1)
- AHCTF1 (AT-hook containing transcription factor 1)
- RTN4 (reticulon 4)
- PSMA6 (proteasome 20S subunit alpha 6)
- LMTK2 (lemur tail kinase 2)
- ARHGAP26 (Rho GTPase activating protein 26)
- ANLN (anillin, actin binding protein)
- KHDC4 (KH domain containing 4, pre-mRNA splicing factor)
- PCBP2 (poly(rC) binding protein 2)
- PPP2CA (protein phosphatase 2 catalytic subunit alpha)
- CTNNBL1 (catenin beta like 1)
- ARL13B (ARF like GTPase 13B)
- RTTN (rotatin)
- CNOT4 (CCR4-NOT transcription complex subunit 4)
- ACVR2A (activin A receptor type 2A)
- NUP58 (nucleoporin 58)
- SMC5 (structural maintenance of chromosomes 5)
- SCAF4 (SR-related CTD associated factor 4)

Decreased expression (100):
- GAPDH (glyceraldehyde-3-phosphate dehydrogenase)
- VIM (vimentin)
- TMSB10 (thymosin beta 10)
- ERBB4 (erb-b2 receptor tyrosine kinase 4)
- CDH10 (cadherin 10)
- IMMP2L (inner mitochondrial membrane peptidase subunit 2)
- PTMA (prothymosin alpha)
- RBMS3 (RNA binding motif single stranded interacting protein 3)
- PHIP (PHIP subunit of CUL4-Ring ligase complex)
- RPS16 (ribosomal protein S16)
- CADM2 (cell adhesion molecule 2)
- PCLO (piccolo presynaptic cytomatrix protein)
- RPS8 (ribosomal protein S8)
- RPS6 (ribosomal protein S6)
- RPL35A (ribosomal protein L35a)
- ACTG1 (actin gamma 1)
- ADGRL2 (adhesion G protein-coupled receptor L2)
- RAD51B (RAD51 paralog B)
- CTNNA2 (catenin alpha 2)
- RPLP1 (ribosomal protein lateral stalk subunit P1)
- HSP90AA1 (heat shock protein 90 alpha family class A member 1)
- FTL (ferritin light chain)
- ANKRD12 (ankyrin repeat domain 12)
- PCDH9 (protocadherin 9)
- HCN1 (hyperpolarization activated cyclic nucleotide gated potassium channel 1)
- PARD3B (par-3 family cell polarity regulator beta)
- RPL37A (ribosomal protein L37a)
- GNAS (GNAS complex locus)
- TENM3 (teneurin transmembrane protein 3)
- HDAC9 (histone deacetylase 9)
- MDK (midkine)
- RPS27A (ribosomal protein S27a)
- RPL37 (ribosomal protein L37)
- PDE4D (phosphodiesterase 4D)
- RPLP2 (ribosomal protein lateral stalk subunit P2)
- RPS19 (ribosomal protein S19)
- NTM (neurotrimin)
- ITGAV (integrin subunit alpha V)
- UACA (uveal autoantigen with coiled-coil domains and ankyrin repeats)
- KMT2C (lysine methyltransferase 2C)
- RPL19 (ribosomal protein L19)
- TRPS1 (transcriptional repressor GATA binding 1)
- COL11A1 (collagen type XI alpha 1 chain)
- PBX3 (PBX homeobox 3)
- HS3ST5 (heparan sulfate-glucosamine 3-sulfotransferase 5)
- RPL31 (ribosomal protein L31)
- RPL30 (ribosomal protein L30)
- RPS3 (ribosomal protein S3)
- ENO1 (enolase 1)
- MEIS2 (Meis homeobox 2)
- RPS12 (ribosomal protein S12)
- PLPP1 (phospholipid phosphatase 1)
- RPL28 (ribosomal protein L28)
- RPL11 (ribosomal protein L11)
- NCAM2 (neural cell adhesion molecule 2)
- CDH19 (cadherin 19)
- MT2A (metallothionein 2A)
- SEMA3C (semaphorin 3C)
- COL5A2 (collagen type V alpha 2 chain)
- EIF1 (eukaryotic translation initiation factor 1)
- FOXP2 (forkhead box P2)
- PCDH7 (protocadherin 7)
- RPS13 (ribosomal protein S13)
- POTEF (POTE ankyrin domain family member F)
- ADGRL3 (adhesion G protein-coupled receptor L3)
- RPL23 (ribosomal protein L23)
- LRRC4C (leucine rich repeat containing 4C)
- TPT1 (tumor protein, translationally-controlled 1)
- EEF2 (eukaryotic translation elongation factor 2)
- MKI67 (marker of proliferation Ki-67)
- AKAP9 (A-kinase anchoring protein 9)
- RPL12 (ribosomal protein L12)
- CTNNA3 (catenin alpha 3)
- RPL5 (ribosomal protein L5)
- PFN1 (profilin 1)
- BACH2 (BACH transcriptional regulator 2)
- LOC102724023 (glutamine amidotransferase class 1 domain containing 3B)
- CDH6 (cadherin 6)
- ATP5F1B (ATP synthase F1 subunit beta)
- SRRM2 (serine/arginine repetitive matrix 2)
- TAS2R14 (taste 2 receptor member 14)
- HSPB1 (heat shock protein family B (small) member 1)
- PRTG (protogenin)
- NHSL1 (NHS like 1)
- RPS23 (ribosomal protein S23)
- JMJD1C (jumonji domain containing 1C)
- ARID1B (AT-rich interaction domain 1B)
- KMT2E (lysine methyltransferase 2E (inactive))
- PGK1 (phosphoglycerate kinase 1)
- RPL36 (ribosomal protein L36)
- ANKRD33B (ankyrin repeat domain 33B)
- ROBO1 (roundabout guidance receptor 1)
- ID1 (inhibitor of DNA binding 1)
- RPL36A (ribosomal protein L36a)
- RPL9 (ribosomal protein L9)
- RPS15 (ribosomal protein S15)
- UQCRB (ubiquinol-cytochrome c reductase binding protein)
- MBD5 (methyl-CpG binding domain protein 5)
- RPL7A (ribosomal protein L7a)
- SEMA3A (semaphorin 3A)

Gene set: Belinostat_NCI-H661
Belinostat perturbation in NCI-H661 cell line (Tahoe Therapeutics)
